# Tofisopam

Organism: Homo sapiens
Source: Enrichr library LINCS L1000 Chem Pert Consensus Sigs
Set type: genes differentially expressed after treatment with a drug or compound
Resource: https://maayanlab.cloud/sigcom-lincs/#/Download

Up-regulated or higher (246):
ASCC3, IFIT1, TIPRL, ITGB3BP, SERPINB3, CEBPZ, CMAS, PLEKHF2, DCUN1D4, LRRC17, KRAS, KLK6, NPTX2, PDGFD, KRT15, PCSK1N, SERPINA3, CD52, PPP2R3C, SORBS1, RUFY3, S100A9, PTPRN2, C1D, SCGB2A1,
GLCE, OAS1, FXYD3, LTF, CDH2, PPA2, CBR4, TUBB2A, PTPRZ1, HBD, SMARCD3, LPL, NSL1, CD200, DBF4, RYR3, FBXO3, BEX1, SKP1, PROM1, PMP2, SACS, HLTF, MED7, SDHAF3,
NSG1, PSMD10, G3BP1, DIPK1A, HEATR1, COMMD8, VPS13A, POLR3G, HSD17B2, ADH1B, LTBP1, LRRC49, RIDA, RGS4, MYCBP, ACSL4, CCNA2, PBX1, TSNAX, OXTR, PLPPR4, ACTR6, TMA16, GC, IFIT2,
MTERF3, CPOX, IFI44L, PTN, SPRR1B, TF, PBK, FGF1, MAD2L1, DLK1, TRMT61B, CD58, LBP, SRI, TAF5, MEIS2, FKBP1B, FGB, CDKN1B, RBP1, SCG2, NID2, FABP4, SLC25A20, WASF1,
PSPH, BAG2, TSPAN7, GSAP, GAL, CA12, DCK, TMEM267, NES, HSPA13, COX7B, ROBO1, CYTL1, NXT2, SCRG1, KRT23, ATP1A2, GRB7, CA2, PLAT, SLPI, GOLGA8H, TPM2, C2CD5, NAMPT,
CRYBG1, TMEM255A, RECK, FGFR3, IMPA1, SYT1, S100PBP, RIMBP2, ELOVL2, BBOX1, ADD3, TSPAN12, IFIT3, KRT13, ME2, CRABP2, HAUS3, CKS2, DCLK1, APOBEC3G, GGH, DUT, VGLL3, PUDP, MINPP1,
NCK1, VRK2, KAT2B, PRSS12, FABP5, CHL1, MUC5B, S100A8, OASL, RNASE1, TXNDC9, IFRD1, B3GNT2, CGRRF1, HBS1L, PCOLCE2, TCF4, LRRC40, CAPZA2, PHTF2, TIPIN, FZD10, EFEMP1, AK4, PELI1,
SLC16A1, SUPV3L1, LGALS3, UCHL1, HOPX, KANK1, PCNA, PI3, RTN2, PIR, STK10, SUB1, FPGT, COL3A1, MEOX2, IER5, CETN3, PPIP5K2, RAD54B, MYBPC1, HILPDA, RAB11A, SFRP1, GABRP, TRAF3IP2,
TRIB2, HERC5, CRABP1, ABCG2, SCG5, TMEM45A, FGG, TMEM176A, ALB, TMEM14A, LY6D, MYB, CXCL12, ASF1A, PRPS2, S100A7, BBS10, KRT14, POLE2, LXN, TUBB2B, FUT8, MTCL1, LDAH, CD59,
PLP1, PEG3, PLIN2, MFAP5, E2F5, INPP5F, PEX2, GPM6B, HMG20A, KRT5, GATM, ADAM19, SLC4A7, CXCL14, PLAGL1, DCN, UGCG, GCH1, CEP170, SPRR3, CLDND1

Down-regulated or lower (244):
NAXD, ERAP2, DDAH1, PPP3CA, MYH9, SAT1, PIEZO1, JUND, ST3GAL1, CST3, SYBU, HOXB13, SUN2, RHOB, BCL2L1, DSTN, DIAPH1, ABHD2, CD93, FARP1, PDXDC1, MLXIP, FAM13A, DHTKD1, GPRC5A,
KCNJ15, DVL1, POLR3E, DDIT4, CDA, CD40, SLC39A8, TBC1D16, DOCK9, THBD, CD4, TNIP1, NR4A2, NFKBIA, PTK2, MTA1, AGR2, CNPPD1, ODC1, CAMK2N1, COL15A1, FAM50A, NINL, PRKACB, TMEM184B,
TRIM44, UCP2, RNF130, GNAS, BTG2, CCL19, SFXN3, DHCR7, TACSTD2, CST1, LTBR, CCN1, BASP1, ITK, SLC12A2, CDR2L, PLA2G2A, CD55, SLC25A1, BANK1, AAMDC, FADS1, RAI14, KIF20A, CCNB1IP1,
FKBP2, RRBP1, FUCA1, ZNF91, IRS1, MAFB, NKX3-1, KRT18, PICALM, PMEPA1, REG1A, MLPH, ITGA6, ADAMTS1, MGP, TM7SF2, NRP1, ZDHHC11, SQSTM1, KYNU, CEACAM6, PMM2, NPC1, IRS2, PXDC1,
TFPI2, SC5D, INSR, RETREG1, CD79A, GNA11, NR4A1, LIMCH1, VWF, CSGALNACT1, PGGHG, AHCYL1, DENND5A, CEBPB, HLA-DQA1, BBS1, ACSL1, RNF167, KLF9, PER1, PIM2, LYZ, ZNF768, IGFBP5, FOSB,
APOLD1, MSLN, ACD, TCIM, MAN2A1, CD3D, HOXB6, MTUS1, EGR1, SH3BP4, INPPL1, S100A10, ZBTB16, CCR7, BHLHE41, ENO2, CRIP1, MVP, SIK1, DUSP3, CADM1, BAG3, CCN2, HPCAL1, CRIP2,
CDKN1A, AMOTL2, ERGIC3, TMEM43, HNRNPA0, CES2, SLC19A2, ATP6V0E2, SLC1A1, STAT1, HERPUD1, CNPY3, HLA-DMB, TNNC1, ATIC, PLAAT3, GNG5, LAMP1, ALCAM, PFKP, GMDS, COBLL1, TENT5A, RRS1, MAOA,
KRT8, TSPAN4, TSC22D3, ZW10, REG1B, ATP9A, RETREG2, DLC1, YTHDF1, ATF3, LY75, GSTM3, CAPG, MAP4K4, STUB1, BMP2, KRT19, TKT, MICAL2, TNFRSF10B, YAP1, TOB2, MYOF, KRT7, TUFM,
HACD1, LSM5, PLPP1, SLC39A4, PTGER4, COL18A1, ANXA3, SLC12A7, DUSP4, CXCL9, CTSZ, CHN2, COL7A1, PLXNB2, NEDD9, MAP7, TMPRSS2, DGKD, FOSL2, SGK1, HOXC6, LSS, GDE1, FLNB, PTTG1IP,
FAM171A1, DNAJB2, TFF1, SVIL, TPP1, CDIPT, RBMS1, NXN, GAB2, EPCAM, UBR4, STK39, ABCC3, SLC7A11, CEP70, STC1, TNFSF13, POU2AF1, F5
